Organism: Homo sapiens
Source: Enrichr library LINCS L1000 Chem Pert
Set type: genes differentially expressed after treatment with a drug or compound
Resource: https://clue.io/

Up-regulated or higher (34):
- ADCY2 (adenylate cyclase 2)
- ADH5 (alcohol dehydrogenase 5 (class III), chi polypeptide)
- AKR1C2 (aldo-keto reductase family 1 member C2)
- AKT1 (AKT serine/threonine kinase 1)
- APOE (apolipoprotein E)
- C2CD5 (C2 calcium dependent domain containing 5)
- CA14 (carbonic anhydrase 14)
- CBLL1 (Cbl proto-oncogene like 1)
- CD40 (CD40 molecule)
- CDC14A (cell division cycle 14A)
- CDHR1 (cadherin related family member 1)
- CDKN2D (cyclin dependent kinase inhibitor 2D)
- DNAJC6 (DnaJ heat shock protein family (Hsp40) member C6)
- DNMT3L (DNA methyltransferase 3 like)
- ERLIN1 (ER lipid raft associated 1)
- FBXO9 (F-box protein 9)
- FERRY3 (FERRY endosomal RAB5 effector complex subunit 3)
- GRID2 (glutamate ionotropic receptor delta type subunit 2)
- HSD17B11 (hydroxysteroid 17-beta dehydrogenase 11)
- HUS1 (HUS1 checkpoint clamp component)
- ISG20 (interferon stimulated exonuclease gene 20)
- JUN (Jun proto-oncogene, AP-1 transcription factor subunit)
- MAIP1 (matrix AAA peptidase interacting protein 1)
- MVB12B (multivesicular body subunit 12B)
- NRSN2 (neurensin 2)
- NRTN (neurturin)
- PRKAG2 (protein kinase AMP-activated non-catalytic subunit gamma 2)
- PTGDR (prostaglandin D2 receptor)
- RAB15 (RAB15, member RAS oncogene family)
- RRP8 (ribosomal RNA processing 8)
- STXBP2 (syntaxin binding protein 2)
- SYK (spleen associated tyrosine kinase)
- XBP1 (X-box binding protein 1)
- ZNF132 (zinc finger protein 132)

Down-regulated or lower (15):
- AMD1 (adenosylmethionine decarboxylase 1)
- ATP6V1D (ATPase H+ transporting V1 subunit D)
- BCL2 (BCL2 apoptosis regulator)
- BCL6 (BCL6 transcription repressor)
- BCL7A (BAF chromatin remodeling complex subunit BCL7A)
- BHMT2 (betaine--homocysteine S-methyltransferase 2)
- CASP2 (caspase 2)
- CDC16 (cell division cycle 16)
- CHMP6 (charged multivesicular body protein 6)
- CNOT4 (CCR4-NOT transcription complex subunit 4)
- EED (embryonic ectoderm development)
- FOLH1 (folate hydrolase 1)
- NOP14-AS1 (NOP14 antisense RNA 1)
- PSMB10 (proteasome 20S subunit beta 10)
- TGFBR2 (transforming growth factor beta receptor 2)

Set: CPC007 VCAP 24H-ncgc00185684-02-10.0
